# Berbamine_MIA PaCa-2

Organism: Homo sapiens
Source: Harmonizome dataset Tahoe Therapeutics Tahoe 100M Perturbation Atlas
Set type: drug perturbation
Association: gene-drug perturbation associations by differential expression of gene following drug perturbation
Measurement: gene expression by RNA-seq

Berbamine perturbation in MIA PaCa-2 cell line (Tahoe Therapeutics)

Increased expression (100):
- GPRC5A (G protein-coupled receptor class C group 5 member A)
- SCD (stearoyl-CoA desaturase)
- TXNRD1 (thioredoxin reductase 1)
- SLC4A7 (solute carrier family 4 member 7)
- SERPINE1 (serpin family E member 1)
- WWTR1 (WW domain containing transcription regulator 1)
- RPS6 (ribosomal protein S6)
- ARHGAP5 (Rho GTPase activating protein 5)
- ERRFI1 (ERBB receptor feedback inhibitor 1)
- RPL35A (ribosomal protein L35a)
- DLG1 (discs large MAGUK scaffold protein 1)
- MT2A (metallothionein 2A)
- SRGAP1 (SLIT-ROBO Rho GTPase activating protein 1)
- EZR (ezrin)
- SLC38A2 (solute carrier family 38 member 2)
- MACF1 (microtubule actin crosslinking factor 1)
- RAI1 (retinoic acid induced 1)
- RUNX1 (RUNX family transcription factor 1)
- PGK1 (phosphoglycerate kinase 1)
- EIF1 (eukaryotic translation initiation factor 1)
- EGR1 (early growth response 1)
- RASSF8 (Ras association domain family member 8)
- GAPDH (glyceraldehyde-3-phosphate dehydrogenase)
- TMEM41B (transmembrane protein 41B)
- PTPN12 (protein tyrosine phosphatase non-receptor type 12)
- YEATS2 (YEATS domain containing 2)
- YWHAZ (tyrosine 3-monooxygenase/tryptophan 5-monooxygenase activation protein zeta)
- TNFRSF10B (TNF receptor superfamily member 10b)
- TMSB4X (thymosin beta 4 X-linked)
- SMURF2 (SMAD specific E3 ubiquitin protein ligase 2)
- PODXL (podocalyxin like)
- ITGB1 (integrin subunit beta 1)
- SGK1 (serum/glucocorticoid regulated kinase 1)
- RPS19 (ribosomal protein S19)
- IGF2BP2 (insulin like growth factor 2 mRNA binding protein 2)
- MAP4 (microtubule associated protein 4)
- SRRM2 (serine/arginine repetitive matrix 2)
- GPAT3 (glycerol-3-phosphate acyltransferase 3)
- ZBTB38 (zinc finger and BTB domain containing 38)
- ENO2 (enolase 2)
- CENPF (centromere protein F)
- ACTG1 (actin gamma 1)
- JMJD1C (jumonji domain containing 1C)
- RPL19 (ribosomal protein L19)
- SEC24A (SEC24 homolog A, COPII component)
- RERE (arginine-glutamic acid dipeptide repeats)
- FNDC3B (fibronectin type III domain containing 3B)
- RTN4 (reticulon 4)
- GARS1 (glycyl-tRNA synthetase 1)
- KTN1 (kinectin 1)
- PYGB (glycogen phosphorylase B)
- RB1CC1 (RB1 inducible coiled-coil 1)
- TTC3 (tetratricopeptide repeat domain 3)
- TANC2 (tetratricopeptide repeat, ankyrin repeat and coiled-coil containing 2)
- CAPRIN2 (caprin family member 2)
- NFAT5 (nuclear factor of activated T cells 5)
- NAV2 (neuron navigator 2)
- TSC22D1 (TSC22 domain family member 1)
- TRIP12 (thyroid hormone receptor interactor 12)
- TPM4 (tropomyosin 4)
- LOXL2 (lysyl oxidase like 2)
- FTL (ferritin light chain)
- SETD5 (SET domain containing 5)
- TFPI (tissue factor pathway inhibitor)
- VEGFC (vascular endothelial growth factor C)
- PRRC2C (proline rich coiled-coil 2C)
- LRRFIP1 (LRR binding FLII interacting protein 1)
- KPNA4 (karyopherin subunit alpha 4)
- CCNL1 (cyclin L1)
- RPL11 (ribosomal protein L11)
- IGF2BP3 (insulin like growth factor 2 mRNA binding protein 3)
- LPIN1 (lipin 1)
- UBE2E3 (ubiquitin conjugating enzyme E2 E3)
- IFNGR2 (interferon gamma receptor 2)
- PPP2R2A (protein phosphatase 2 regulatory subunit Balpha)
- NPAS2 (neuronal PAS domain protein 2)
- TUBB6 (tubulin beta 6 class V)
- SNX9 (sorting nexin 9)
- ETNK1 (ethanolamine kinase 1)
- CYP51A1 (cytochrome P450 family 51 subfamily A member 1)
- HIVEP3 (HIVEP zinc finger 3)
- ANKRD11 (ankyrin repeat domain 11)
- SLC20A1 (solute carrier family 20 member 1)
- ANKRD17 (ankyrin repeat domain 17)
- PSD3 (pleckstrin and Sec7 domain containing 3)
- MIDEAS (mitotic deacetylase associated SANT domain protein)
- CNIH3 (cornichon family AMPA receptor auxiliary protein 3)
- CDK19 (cyclin dependent kinase 19)
- BIRC2 (baculoviral IAP repeat containing 2)
- GOLGA4 (golgin A4)
- ASAP1 (ArfGAP with SH3 domain, ankyrin repeat and PH domain 1)
- UACA (uveal autoantigen with coiled-coil domains and ankyrin repeats)
- HDLBP (high density lipoprotein binding protein)
- RAB27B (RAB27B, member RAS oncogene family)
- SFTPA2 (surfactant protein A2)
- FDPS (farnesyl diphosphate synthase)
- ASAP2 (ArfGAP with SH3 domain, ankyrin repeat and PH domain 2)
- BCAR3 (BCAR3 adaptor protein, NSP family member)
- RPS23 (ribosomal protein S23)
- CAPN2 (calpain 2)

Decreased expression (100):
- HSPA5 (heat shock protein family A (Hsp70) member 5)
- VIM (vimentin)
- TP63 (tumor protein p63)
- UBC (ubiquitin C)
- CD44 (CD44 molecule (IN blood group))
- HSP90AB1 (heat shock protein 90 alpha family class B member 1)
- RPS27A (ribosomal protein S27a)
- ENO1 (enolase 1)
- PRELID2 (PRELI domain containing 2)
- CADM2 (cell adhesion molecule 2)
- PTMA (prothymosin alpha)
- HSP90AA1 (heat shock protein 90 alpha family class A member 1)
- POTEF (POTE ankyrin domain family member F)
- RAD51B (RAD51 paralog B)
- PARP14 (poly(ADP-ribose) polymerase family member 14)
- EEF2 (eukaryotic translation elongation factor 2)
- LDHA (lactate dehydrogenase A)
- NEK10 (NIMA related kinase 10)
- SDC4 (syndecan 4)
- TNS3 (tensin 3)
- JUN (Jun proto-oncogene, AP-1 transcription factor subunit)
- VCL (vinculin)
- DNAJC5 (DnaJ heat shock protein family (Hsp40) member C5)
- IMMP2L (inner mitochondrial membrane peptidase subunit 2)
- GNGT1 (G protein subunit gamma transducin 1)
- DPH6 (diphthamine biosynthesis 6)
- RNF213 (ring finger protein 213)
- SLC25A37 (solute carrier family 25 member 37)
- PKM (pyruvate kinase M1/2)
- NUCKS1 (nuclear casein kinase and cyclin dependent kinase substrate 1)
- NAP1L1 (nucleosome assembly protein 1 like 1)
- DPYD (dihydropyrimidine dehydrogenase)
- HMGB2 (high mobility group box 2)
- NPM1 (nucleophosmin 1)
- EIF4A1 (eukaryotic translation initiation factor 4A1)
- INTS6 (integrator complex subunit 6)
- ZSWIM6 (zinc finger SWIM-type containing 6)
- FUS (FUS DNA/RNA binding protein)
- HNRNPA2B1 (heterogeneous nuclear ribonucleoprotein A2/B1)
- CEP128 (centrosomal protein 128)
- SP100 (SP100 nuclear body protein)
- PCBP2 (poly(rC) binding protein 2)
- PRKCE (protein kinase C epsilon)
- KDM3A (lysine demethylase 3A)
- RFC3 (replication factor C subunit 3)
- ECE1 (endothelin converting enzyme 1)
- SMC4 (structural maintenance of chromosomes 4)
- GBE1 (1,4-alpha-glucan branching enzyme 1)
- CALM2 (calmodulin 2)
- DIAPH3 (diaphanous related formin 3)
- CFLAR (CASP8 and FADD like apoptosis regulator)
- ARL6IP1 (ARL6 interacting reticulophagy regulator 1)
- COL5A2 (collagen type V alpha 2 chain)
- HSPD1 (heat shock protein family D (Hsp60) member 1)
- IFIH1 (interferon induced with helicase C domain 1)
- ECT2 (epithelial cell transforming 2)
- MCL1 (MCL1 apoptosis regulator, BCL2 family member)
- SEMA3C (semaphorin 3C)
- HELLS (helicase, lymphoid specific)
- SET (SET nuclear proto-oncogene)
- SPDYA (speedy/RINGO cell cycle regulator family member A)
- SKP1 (S-phase kinase associated protein 1)
- TRA2A (transformer 2 alpha homolog)
- PNISR (PNN interacting serine and arginine rich protein)
- POLA1 (DNA polymerase alpha 1, catalytic subunit)
- SPTAN1 (spectrin alpha, non-erythrocytic 1)
- PDIA4 (protein disulfide isomerase family A member 4)
- DDX60L (DExD/H-box 60 like)
- HMGB1 (high mobility group box 1)
- XRCC5 (X-ray repair cross complementing 5)
- FHIT (fragile histidine triad diadenosine triphosphatase)
- YBX1 (Y-box binding protein 1)
- AEBP2 (AE binding protein 2)
- OGDH (oxoglutarate dehydrogenase)
- CALR (calreticulin)
- TMSB10 (thymosin beta 10)
- IPO7 (importin 7)
- FANCB (FA complementation group B)
- IFIT3 (interferon induced protein with tetratricopeptide repeats 3)
- SVIL (supervillin)
- DNER (delta/notch like EGF repeat containing)
- EXT1 (exostosin glycosyltransferase 1)
- S100A6 (S100 calcium binding protein A6)
- DNAH14 (dynein axonemal heavy chain 14)
- PLSCR1 (phospholipid scramblase 1)
- ARB2A (ARB2 cotranscriptional regulator A)
- SENP5 (SUMO specific peptidase 5)
- RBM39 (RNA binding motif protein 39)
- RIGI (RNA sensor RIG-I)
- SMCHD1 (structural maintenance of chromosomes flexible hinge domain containing 1)
- APLP2 (amyloid beta precursor like protein 2)
- ABCA1 (ATP binding cassette subfamily A member 1)
- TAS2R14 (taste 2 receptor member 14)
- NSD2 (nuclear receptor binding SET domain protein 2)
- SLC16A1 (solute carrier family 16 member 1)
- NASP (nuclear autoantigenic sperm protein)
- SDK1 (sidekick cell adhesion molecule 1)
- SAMHD1 (SAM and HD domain containing deoxynucleoside triphosphate triphosphohydrolase 1)
- EZH2 (enhancer of zeste 2 polycomb repressive complex 2 subunit)
- CDK5RAP2 (CDK5 regulatory subunit associated protein 2)
